# 2-Aminobenzenesulfonamide

Organism: Homo sapiens
Source: Enrichr library LINCS L1000 Chem Pert Consensus Sigs
Set type: genes differentially expressed after treatment with a drug or compound
Resource: https://maayanlab.cloud/sigcom-lincs/#/Download

Up-regulated or higher (244):
NUP210, CDH11, ITGAE, RGS4, MX2, PRKCQ, FSCN1, PRR5L, SMYD3, RPL36, LTB, TGFBR2, AOC1, IL2RG, TRPV2, RHOBTB1, COG7, TANK, ISG15, LRP8, TGIF2, CD300A, DFFA, RABIF, ARMCX6,
TEX30, GPX7, GLIPR1, MLLT3, ITGA4, ATP8B1, PECR, MMD, NIT2, LEFTY1, CBLB, PODXL, NRP1, MFSD12, NELL2, FAR2, FZD10, DOCK4, RPE, GALNT14, DSN1, FAM162A, GATAD2A, ZNF91, SLC5A6,
NME3, THY1, UBE2C, CLIC1, METTL5, SH3BGRL3, FSTL1, TOMM34, CXADR, CELF2, UCHL3, NETO2, DAB2, KIF21B, TEK, PTPRN2, TRPS1, PLAT, TPBG, PLIN3, TXNDC9, HOXB5, ZNF669, LYRM1, GGCT,
PPP1R14B, FABP5, ESR1, ACAT2, GNAS, METRN, FHOD1, ADGRF5, ARMCX2, PYCARD, SERPINE2, AKIRIN1, MBP, DEGS1, GINS4, CRELD2, MDFIC, GPX1, NVL, AQP3, GOLGA8H, CANT1, AAMDC, CAP1, IER5,
PIP4K2A, RBM34, IFIH1, HLA-DQA1, CRK, BTG3, ID1, GPX4, PHACTR1, RPS4Y1, TIMM10, COMMD8, TFPT, ADK, NARS2, PHLDA1, TFPI2, TMSB15A, POLR2L, HSD17B12, PLIN2, TIMP3, CXCL12, TRAPPC6A, IGFBP4,
NQO1, ISG20L2, ROBO1, TBL1X, GPM6B, ARHGDIA, TP53I3, CA12, IFI44L, EVI2A, MSN, GPR88, OAS1, TBXA2R, ASNSD1, TFF3, ELMO3, SPRED2, VIM, CBR3, SS18L2, HLA-DPB1, ANKRD11, CXCL14, FST,
IL7R, CRABP2, FXYD5, PRR7, ALG8, LPL, BID, SLC2A4RG, LGALS1, EIF5B, MYO1B, FLRT3, CTSC, UBQLN2, OAS2, PGLS, CORO1A, IFI44, RHOC, CRABP1, HEY1, DACH1, LAMP5, TMEM204, SPINK5,
AHCY, GUCY1A1, PBX3, BRD2, THAP12, BST2, RPL10, TNC, TUBA1A, PLGRKT, SELPLG, DNASE1L3, BZW1, HIP1, CD52, AP1S1, PITPNC1, F2R, MAP2K6, CSRP2, ANXA6, YEATS4, PARP8, IFIT1, PTEN,
ECM1, PER2, CDC42EP3, CYP4B1, CASK, SOWAHC, RGS10, DLD, ZNF22, RAP2A, ID3, MRPS16, CD96, CLNS1A, CSK, CGA, TGFA, COTL1, CCL5, NTRK2, GAS6, LRRC17, DCAF16, LY9, CEMIP,
NPIPB3, PRKACB, ADD3, OLFM1, MX1, STK10, BRD4, ARPC1B, PAK1, HMG20B, ASF1A, FJX1, RGS1, FERMT1, THBS2, THBS1, NIP7, CYBA, CUTA

Down-regulated or lower (245):
ACO2, ACSF2, ACSL1, ADA, ADAMDEC1, AHCYL1, AKR1B10, AKR1C3, ALDH1A1, ALDH1A2, ALDH2, ALOX5, AMIGO2, APLP2, APOA1, APOA4, APOB, APOBEC3B, APOL6, AQP1, ART3, ASNS, ATP6V1D, AZGP1, BTN3A3,
C1R, C1S, CANX, CAPN6, CAV1, CAV2, CCL2, CCL8, CCNB1, CD14, CD19, CD55, CD99, CDS1, CEACAM6, CHI3L1, CHI3L2, CHN2, CKB, CLCN3, CLEC5A, COL14A1, COL15A1, COL5A1, COMT,
COPS7A, COQ8A, CRYAB, CSTA, CTSH, CXCL10, CXCL11, CXCL13, CYP26B1, DCN, DES, DIXDC1, DLK1, DMD, DMXL2, DNAJA3, DRAM1, DSE, DST, EED, EFR3A, ELANE, ELP1, ENPP2, ENTPD4,
EPHB2, ERBIN, ETFDH, F13A1, FABP6, FADS3, FBXW7, FCN1, FGFR1, FGFR3, FGL2, FOXO1, FPR1, FUCA1, FXYD1, GABARAPL1, GAREM1, GAS7, GBP1, GCH1, GCNT3, GJA1, GLUL, GNA11, GNS,
GOLM1, GPD1L, GPI, GRAMD1C, GRB14, GSTA1, HDDC2, HIC2, HMGCS2, HOXC6, HSD11B1, HSPA4L, HSPA8, IGF2BP3, IL15RA, IL6, INSIG1, IRS2, ITGB1, JCHAIN, KCNK3, KIT, KLHDC2, KLHL41, LDB3,
LGR5, LMO2, LMOD1, LTF, LYZ, MAGEA12, MAGEA3, MAGEA6, MAGEB2, MAP3K7CL, MAP7, MAPK6, ME2, MICALL1, MITF, MMP12, MMP7, MMP9, MNDA, MPO, MPP1, MSRB2, MT1M, MTCL1, MTMR11,
MTTP, MTUS1, MXRA7, MYOT, NCF2, NCOA4, NECAP1, NFKBIB, NMU, NPTXR, NRN1, NUPR1, OLFM4, ORC1, P3H2, PALM, PALMD, PAN2, PDE4B, PDLIM5, PEX5, PFKFB3, PFKM, PFKP, PHYH,
PIP5K1B, PLA2G2A, PLA2G7, PLBD1, PLD3, PPP1R3C, PRDX1, PROM1, PRSS3, PRUNE2, PSAP, PTGDS, PTGER3, PUF60, R3HDM2, RACGAP1, RAD23B, RANBP1, REEP1, REG3A, REV3L, RGS13, RHOBTB3, RIN2, RNASE1,
RNASE2, RTN1, RXRA, S100A12, S100A8, SAP30, SCNN1A, SERPINA1, SERPINB5, SERPINB9, SFTPB, SIDT2, SLC18A2, SLC1A3, SLC22A5, SLC2A5, SLC31A2, SLC35F2, SMPX, SNX10, SOBP, SOD2, SSBP2, ST18, STAR,
SVIL, SYNM, TAPBPL, TBL1XR1, TFEC, TFRC, TLE2, TLE4, TMEM176B, TMPRSS2, TNFAIP6, TNNC1, TPD52L1, TPSAB1, TPSB2, TRAM1, TSPAN8, TTN, TXNIP, ZFPM2
